Organism: Homo sapiens
Source: Enrichr library LINCS L1000 Chem Pert
Set type: genes differentially expressed after treatment with a drug or compound
Resource: https://clue.io/

Up-regulated or higher (43):
APOC1, APOE, ARHGAP28, ARID4B, ATXN10, AURKA, BABAM2, BAIAP2, BCL7A, CA12, CACNB2, CACYBP, CALY, CASP6, CCHCR1, CD6, CD84, CDK10, CLCN7, CLEC4M, COPS6, CREBBP, CREBL2, CROCC, CTNNA1,
DSG2, ECEL1, ETS2, FAM184A, FN1, GPATCH8, H4C4, HGF, IGHM, KIF14, LINC00588, LST1, NAXD, NOTCH1, RC3H2, STK10, TMCO1, ZNF586

Down-regulated or lower (59):
AAK1, ABCD3, ADARB1, ADIPOR2, ATF1, ATXN10, BIRC3, BNIP3, CALU, CAPN10, CAPRIN1, CASP1, CAST, CDKN1B, CDT1, CDX1, CGRRF1, CUL9, CXCL2, ECPAS, ELSPBP1, GM2A, GNAS, GRM4, HNF4A,
HOXB8, HSPG2, ID3, IDS, IFNA14, IMPDH1, INPP5D, ITSN1, KCNA6, KIAA0319L, KIF3B, KLK13, LAMP2, LRP10, MFNG, NOX4, NPAS2, NRG1, NTRK2, OR10J1, PHC1, PRAMEF11, PRR16, RFC2, SLC19A4P,
SMYD3, TBC1D9, TCF12, TEAD3, TGFBR2, TM2D3, TPI1, TRPM3, ZNF407

Set: CPC013 VCAP 6H-c3393m50-10.0
